Gene list: Salmeterol
Species: Homo sapiens
Database: Enrichr library Proteomics Drug Atlas 2023
Set type: proteins whose abundance changes after treatment with a compound
Resource: https://www.nature.com/articles/s41587-022-01539-0

Up-regulated or higher (149):
- ABCC9 (ATP binding cassette subfamily C member 9)
- ABHD3 (abhydrolase domain containing 3, phospholipase)
- ACAT2 (acetyl-CoA acetyltransferase 2)
- ACLY (ATP citrate lyase)
- ACOT8 (acyl-CoA thioesterase 8)
- ACSS2 (acyl-CoA synthetase short chain family member 2)
- ALDOC (aldolase, fructose-bisphosphate C)
- ANKRD22 (ankyrin repeat domain 22)
- APOB (apolipoprotein B)
- APOE (apolipoprotein E)
- AREG (amphiregulin)
- ARNT2 (aryl hydrocarbon receptor nuclear translocator 2)
- ATP9A (ATPase phospholipid transporting 9A)
- B3GNT3 (UDP-GlcNAc:betaGal beta-1,3-N-acetylglucosaminyltransferase 3)
- BHLHE40 (basic helix-loop-helix family member e40)
- BMPR2 (bone morphogenetic protein receptor type 2)
- BRD10 (bromodomain containing 10)
- CBFA2T2 (CBFA2/RUNX1 partner transcriptional co-repressor 2)
- CCAR2 (cell cycle and apoptosis regulator 2)
- CD63 (CD63 molecule)
- CDS1 (CDP-diacylglycerol synthase 1)
- CELSR3 (cadherin EGF LAG seven-pass G-type receptor 3)
- CERK (ceramide kinase)
- CFAP58 (cilia and flagella associated protein 58)
- CLDN3 (claudin 3)
- CRY2 (cryptochrome circadian regulator 2)
- CYBA (cytochrome b-245 alpha chain)
- CYP4F11 (cytochrome P450 family 4 subfamily F member 11)
- CYP51A1 (cytochrome P450 family 51 subfamily A member 1)
- DHCR24 (24-dehydrocholesterol reductase)
- DHCR7 (7-dehydrocholesterol reductase)
- DHRS1 (dehydrogenase/reductase 1)
- DNAH5 (dynein axonemal heavy chain 5)
- DNAJB9 (DnaJ heat shock protein family (Hsp40) member B9)
- DUSP4 (dual specificity phosphatase 4)
- DYNLT3 (dynein light chain Tctex-type 3)
- EMP3 (epithelial membrane protein 3 (MAM blood group))
- ENPP5 (ectonucleotide pyrophosphatase/phosphodiesterase family member 5)
- EPHA4 (EPH receptor A4)
- ERG28 (ergosterol biosynthesis 28 homolog)
- EXTL2 (exostosin like glycosyltransferase 2)
- F13A1 (coagulation factor XIII A chain)
- F2 (coagulation factor II, thrombin)
- F2RL1 (F2R like trypsin receptor 1)
- F5 (coagulation factor V)
- FADS1 (fatty acid desaturase 1)
- FAM53C (family with sequence similarity 53 member C)
- FAR1 (fatty acyl-CoA reductase 1)
- FASN (fatty acid synthase)
- FDFT1 (farnesyl-diphosphate farnesyltransferase 1)
- FDPS (farnesyl diphosphate synthase)
- FGFBP1 (fibroblast growth factor binding protein 1)
- FTH1 (ferritin heavy chain 1)
- FTL (ferritin light chain)
- GAB1 (GRB2 associated binding protein 1)
- GPN3 (GPN-loop GTPase 3)
- H1-0 (H1.0 linker histone)
- H2AZ1 (H2A.Z variant histone 1)
- HAL (histidine ammonia-lyase)
- HBA1 (hemoglobin subunit alpha 1)
- HIVEP1 (HIVEP zinc finger 1)
- HMGCR (3-hydroxy-3-methylglutaryl-CoA reductase)
- HMGCS1 (3-hydroxy-3-methylglutaryl-CoA synthase 1)
- HSD17B7 (hydroxysteroid 17-beta dehydrogenase 7)
- HSH2D (hematopoietic SH2 domain containing)
- IDH1 (isocitrate dehydrogenase (NADP(+)) 1)
- IDI1 (isopentenyl-diphosphate delta isomerase 1)
- IFITM3 (interferon induced transmembrane protein 3)
- IGSF8 (immunoglobulin superfamily member 8)
- INPP5J (inositol polyphosphate-5-phosphatase J)
- ISG20 (interferon stimulated exonuclease gene 20)
- ITGB1 (integrin subunit beta 1)
- JUND (JunD proto-oncogene, AP-1 transcription factor subunit)
- KDM2B (lysine demethylase 2B)
- KDM5B (lysine demethylase 5B)
- KMT2B (lysine methyltransferase 2B)
- LAMA2 (laminin subunit alpha 2)
- LCORL (ligand dependent nuclear receptor corepressor like)
- LDLR (low density lipoprotein receptor)
- LPIN1 (lipin 1)
- LRP8 (LDL receptor related protein 8)
- LSM10 (LSM10, U7 small nuclear RNA associated)
- LSS (lanosterol synthase)
- MCL1 (MCL1 apoptosis regulator, BCL2 family member)
- MPV17L2 (MPV17 mitochondrial inner membrane protein like 2)
- MSMO1 (methylsterol monooxygenase 1)
- MTHFR (methylenetetrahydrofolate reductase)
- MVD (mevalonate diphosphate decarboxylase)
- MVK (mevalonate kinase)
- NBR1 (NBR1 autophagy cargo receptor)
- NCOA4 (nuclear receptor coactivator 4)
- NDFIP1 (Nedd4 family interacting protein 1)
- NDFIP2 (Nedd4 family interacting protein 2)
- NDRG1 (N-myc downstream regulated 1)
- NEU1 (neuraminidase 1)
- NIBAN1 (niban apoptosis regulator 1)
- OASL (2'-5'-oligoadenylate synthetase like)
- PANK3 (pantothenate kinase 3)
- PARP16 (poly(ADP-ribose) polymerase family member 16)
- PARP9 (poly(ADP-ribose) polymerase family member 9)
- PBXIP1 (PBX homeobox interacting protein 1)
- PCSK9 (proprotein convertase subtilisin/kexin type 9)
- PECR (peroxisomal trans-2-enoyl-CoA reductase)
- PGPEP1 (pyroglutamyl-peptidase I)
- PIP (prolactin induced protein)
- PISD (phosphatidylserine decarboxylase)
- PLEKHG5 (pleckstrin homology and RhoGEF domain containing G5)
- PLEKHN1 (pleckstrin homology domain containing N1)
- PLPP2 (phospholipid phosphatase 2)
- POMT1 (protein O-mannosyltransferase 1)
- PRAME (PRAME nuclear receptor transcriptional regulator)
- PRELID1 (PRELI domain containing 1)
- PRELID3B (PRELI domain containing 3B)
- PRKCQ (protein kinase C theta)
- PSAP (prosaposin)
- RAP1B (RAP1B, member of RAS oncogene family)
- RNF223 (ring finger protein 223)
- RUNDC1 (RUN domain containing 1)
- S100A14 (S100 calcium binding protein A14)
- S100A16 (S100 calcium binding protein A16)
- SC5D (sterol-C5-desaturase)
- SCARB1 (scavenger receptor class B member 1)
- SCD (stearoyl-CoA desaturase)
- SCD5 (stearoyl-CoA desaturase 5)
- SEC11C (SEC11 homolog C, signal peptidase complex subunit)
- SIGIRR (single Ig and TIR domain containing)
- SLC25A28 (solute carrier family 25 member 28)
- SLC6A17 (solute carrier family 6 member 17)
- SLFN5 (schlafen family member 5)
- SQLE (squalene epoxidase)
- SREBF2 (sterol regulatory element binding transcription factor 2)
- TACSTD2 (tumor associated calcium signal transducer 2)
- TAF3 (TATA-box binding protein associated factor 3)
- TMC4 (transmembrane channel like 4)
- TMEM135 (transmembrane protein 135)
- TMEM200A (transmembrane protein 200A)
- TMEM263 (transmembrane protein 263)
- TMEM39B (transmembrane protein 39B)
- TMEM41B (transmembrane protein 41B)
- TMEM97 (transmembrane protein 97)
- TMOD2 (tropomodulin 2)
- TMTC2 (transmembrane O-mannosyltransferase targeting cadherins 2)
- TRIM2 (tripartite motif containing 2)
- TTLL4 (tubulin tyrosine ligase like 4)
- TUB (TUB bipartite transcription factor)
- TVP23C (trans-golgi network vesicle protein 23 homolog C)
- WDR19 (WD repeat domain 19)
- YIF1A (Yip1 interacting factor homolog A, membrane trafficking protein)
- ZBTB4 (zinc finger and BTB domain containing 4)

Down-regulated or lower (143):
- PTTG1 (PTTG1 regulator of sister chromatid separation, securin)
- ALKBH7 (alkB homolog 7, RNA demethylase)
- WDR73 (WD repeat domain 73)
- BCS1L (BCS1 ubiquinol-cytochrome c reductase complex chaperone)
- COA5 (cytochrome c oxidase assembly factor 5)
- ZNF189 (zinc finger protein 189)
- CCNB1 (cyclin B1)
- ZNF7 (zinc finger protein 7)
- DDN (dendrin)
- NMU (neuromedin U)
- METTL15 (methyltransferase 15, mitochondrial 12S rRNA N4-cytidine)
- HSBP1 (heat shock factor binding protein 1)
- SLC39A14 (solute carrier family 39 member 14)
- NAAA (N-acylethanolamine acid amidase)
- SDHAF3 (succinate dehydrogenase complex assembly factor 3)
- ALKBH1 (alkB homolog 1, histone H2A dioxygenase)
- PXYLP1 (2-phosphoxylose phosphatase 1)
- COX10 (cytochrome c oxidase assembly factor heme A:farnesyltransferase COX10)
- F3 (coagulation factor III, tissue factor)
- MRPS14 (mitochondrial ribosomal protein S14)
- TP73 (tumor protein p73)
- RPE (ribulose-5-phosphate-3-epimerase)
- TAF1D (TATA-box binding protein associated factor, RNA polymerase I subunit D)
- ELL3 (elongation factor for RNA polymerase II 3)
- AEN (apoptosis enhancing nuclease)
- SLC7A6 (solute carrier family 7 member 6)
- MTRF1 (mitochondrial translation release factor 1)
- TOP2A (DNA topoisomerase II alpha)
- CCDC138 (coiled-coil domain containing 138)
- GSE1 (Gse1 coiled-coil protein)
- FBXO31 (F-box protein 31)
- AKT1S1 (AKT1 substrate 1)
- AXIN2 (axin 2)
- TWF1 (twinfilin actin binding protein 1)
- ODC1 (ornithine decarboxylase 1)
- DLGAP5 (DLG associated protein 5)
- MSH5 (mutS homolog 5)
- AKNA (AT-hook transcription factor)
- CTNNAL1 (catenin alpha like 1)
- RARA (retinoic acid receptor alpha)
- ENDOV (endonuclease V)
- RAD52 (RAD52 DNA repair protein)
- MAPK12 (mitogen-activated protein kinase 12)
- GPN3 (GPN-loop GTPase 3)
- NKAPD1 (NKAP domain containing 1)
- COPRS (coordinator of PRMT5 and differentiation stimulator)
- SLC22A5 (solute carrier family 22 member 5)
- FASTKD3 (FASTK mitochondrial RNA regulator 3)
- TMEM230 (transmembrane protein 230)
- PPTC7 (protein phosphatase targeting COQ7)
- BAIAP2 (BAR/IMD domain containing adaptor protein 2)
- MMAA (metabolism of cobalamin associated A)
- GAS6 (growth arrest specific 6)
- CDC25A (cell division cycle 25A)
- MTRF1L (mitochondrial translation release factor 1 like)
- SMPD1 (sphingomyelin phosphodiesterase 1)
- CLN5 (CLN5 lysosomal BMP synthase)
- SBSN (suprabasin)
- MRPL20 (mitochondrial ribosomal protein L20)
- SLC3A2 (solute carrier family 3 member 2)
- TSPAN4 (tetraspanin 4)
- MRPL28 (mitochondrial ribosomal protein L28)
- MED22 (mediator complex subunit 22)
- DDX11 (DEAD/H-box helicase 11)
- FAT2 (FAT atypical cadherin 2)
- ZWINT (ZW10 interacting kinetochore protein)
- HIPK1 (homeodomain interacting protein kinase 1)
- NME6 (NME/NM23 nucleoside diphosphate kinase 6)
- DEPDC7 (DEP domain containing 7)
- ZIC2 (Zic family zinc finger 2)
- MTG1 (mitochondrial ribosome associated GTPase 1)
- RBIS (ribosomal biogenesis factor)
- BCL2L12 (BCL2 like 12)
- RSAD1 (radical S-adenosyl methionine domain containing 1)
- SOX7 (SRY-box transcription factor 7)
- COQ7 (coenzyme Q7, hydroxylase)
- LRP4 (LDL receptor related protein 4)
- ZNF12 (zinc finger protein 12)
- PROS1 (protein S)
- AXL (AXL receptor tyrosine kinase)
- ZNF121 (zinc finger protein 121)
- KIF20A (kinesin family member 20A)
- ACAD10 (acyl-CoA dehydrogenase family member 10)
- FBXW8 (F-box and WD repeat domain containing 8)
- BCORL1 (BCL6 corepressor like 1)
- ZNF227 (zinc finger protein 227)
- E2F8 (E2F transcription factor 8)
- TMEM9 (transmembrane protein 9)
- PLK1 (polo like kinase 1)
- ANTKMT (adenine nucleotide translocase lysine methyltransferase)
- RRM2 (ribonucleotide reductase regulatory subunit M2)
- MYOM2 (myomesin 2)
- TMEM67 (transmembrane protein 67)
- GPR161 (G protein-coupled receptor 161)
- RHOD (ras homolog family member D)
- ARSK (arylsulfatase family member K)
- KLHL29 (kelch like family member 29)
- PLIN2 (perilipin 2)
- PARPBP (PARP1 binding protein)
- CCNA1 (cyclin A1)
- NDUFB8 (NADH:ubiquinone oxidoreductase subunit B8)
- UBE2L6 (ubiquitin conjugating enzyme E2 L6)
- ZC3H14 (zinc finger CCCH-type containing 14)
- CENPH (centromere protein H)
- ALDH3B1 (aldehyde dehydrogenase 3 family member B1)
- CHCHD1 (coiled-coil-helix-coiled-coil-helix domain containing 1)
- SLC41A3 (solute carrier family 41 member 3)
- RGN (regucalcin)
- SHC4 (SHC adaptor protein 4)
- PES1 (pescadillo ribosomal biogenesis factor 1)
- MLYCD (malonyl-CoA decarboxylase)
- CCN1 (cellular communication network factor 1)
- TSPAN31 (tetraspanin 31)
- ASAH1 (N-acylsphingosine amidohydrolase 1)
- BCAM (basal cell adhesion molecule (Lutheran blood group))
- MYPOP (Myb related transcription factor, partner of profilin)
- ZNF624 (zinc finger protein 624)
- PUSL1 (pseudouridine synthase like 1)
- RUFY3 (RUN and FYVE domain containing 3)
- AADAT (aminoadipate aminotransferase)
- ATPSCKMT (ATP synthase c subunit lysine N-methyltransferase)
- M1AP (meiosis 1 associated protein)
- MRPL41 (mitochondrial ribosomal protein L41)
- PPT1 (palmitoyl-protein thioesterase 1)
- CST6 (cystatin E/M)
- TOP1MT (DNA topoisomerase I mitochondrial)
- MTFMT (mitochondrial methionyl-tRNA formyltransferase)
- AZGP1 (alpha-2-glycoprotein 1, zinc-binding)
- MRPL18 (mitochondrial ribosomal protein L18)
- PKMYT1 (protein kinase, membrane associated tyrosine/threonine 1)
- EFCAB14 (EF-hand calcium binding domain 14)
- MRPS33 (mitochondrial ribosomal protein S33)
- FOXRED2 (FAD dependent oxidoreductase domain containing 2)
- NFYA (nuclear transcription factor Y subunit alpha)
- METAP1D (methionyl aminopeptidase type 1D, mitochondrial)
- MPC2 (mitochondrial pyruvate carrier 2)
- LIPH (lipase H)
- CDC20 (cell division cycle 20)
- ALDH1L2 (aldehyde dehydrogenase 1 family member L2)
- CREG1 (cellular repressor of E1A stimulated genes 1)
- TOX2 (TOX high mobility group box family member 2)
- ARHGEF28 (Rho guanine nucleotide exchange factor 28)
- BOD1 (biorientation of chromosomes in cell division 1)
